# LJP006 MCF10A 24H-QL-X-138-3.33

Organism: Homo sapiens
Source: Enrichr library LINCS L1000 Chem Pert
Set type: genes differentially expressed after treatment with a drug or compound
Resource: https://clue.io/

Up-regulated or higher (105):
- ABCC3 (ATP binding cassette subfamily C member 3)
- ACTG2 (actin gamma 2, smooth muscle)
- ADIRF (adipogenesis regulatory factor)
- AHNAK (AHNAK nucleoprotein)
- AHNAK2 (AHNAK nucleoprotein 2)
- AMIGO2 (adhesion molecule with Ig like domain 2)
- ANK3 (ankyrin 3)
- ANXA4 (annexin A4)
- APLP2 (amyloid beta precursor like protein 2)
- APOD (apolipoprotein D)
- APOE (apolipoprotein E)
- AQP3 (aquaporin 3 (Gill blood group))
- ATP9A (ATPase phospholipid transporting 9A)
- BTG1 (BTG anti-proliferation factor 1)
- CAMK2N1 (calcium/calmodulin dependent protein kinase II inhibitor 1)
- CAPN1 (calpain 1)
- CCND1 (cyclin D1)
- CDK19 (cyclin dependent kinase 19)
- CNPY3 (canopy FGF signaling regulator 3)
- CTSA (cathepsin A)
- CYB5R2 (cytochrome b5 reductase 2)
- DARS1 (aspartyl-tRNA synthetase 1)
- DHRS3 (dehydrogenase/reductase 3)
- DKK3 (dickkopf Wnt signaling pathway inhibitor 3)
- DST (dystonin)
- DUSP4 (dual specificity phosphatase 4)
- EFNA1 (ephrin A1)
- EGFR (epidermal growth factor receptor)
- FAXDC2 (fatty acid hydroxylase domain containing 2)
- FEZ1 (fasciculation and elongation protein zeta 1)
- FGFR2 (fibroblast growth factor receptor 2)
- FN1 (fibronectin 1)
- FNBP1 (formin binding protein 1)
- GRN (granulin precursor)
- GSN (gelsolin)
- GULP1 (GULP PTB domain containing engulfment adaptor 1)
- HIGD2A (HIG1 hypoxia inducible domain family member 2A)
- HLA-DQA1 (major histocompatibility complex, class II, DQ alpha 1)
- HOXD1 (homeobox D1)
- IDS (iduronate 2-sulfatase)
- IER5 (immediate early response 5)
- IGBP1 (immunoglobulin binding protein 1)
- IGFBP3 (insulin like growth factor binding protein 3)
- IRS1 (insulin receptor substrate 1)
- IRS2 (insulin receptor substrate 2)
- ITGA3 (integrin subunit alpha 3)
- ITGB4 (integrin subunit beta 4)
- KLF6 (KLF transcription factor 6)
- KRT19 (keratin 19)
- KYNU (kynureninase)
- LAMA3 (laminin subunit alpha 3)
- LAMB3 (laminin subunit beta 3)
- LAMC2 (laminin subunit gamma 2)
- LGALS3 (galectin 3)
- LOC100505650
- LPCAT1 (lysophosphatidylcholine acyltransferase 1)
- LTBP3 (latent transforming growth factor beta binding protein 3)
- MAN2A1 (mannosidase alpha class 2A member 1)
- MAP4K4 (mitogen-activated protein kinase kinase kinase kinase 4)
- MET (MET proto-oncogene, receptor tyrosine kinase)
- MFGE8 (milk fat globule EGF and factor V/VIII domain containing)
- MGLL (monoglyceride lipase)
- MSLN (mesothelin)
- MTSS1 (MTSS I-BAR domain containing 1)
- MUC1 (mucin 1, cell surface associated)
- NCOA3 (nuclear receptor coactivator 3)
- NDRG1 (N-myc downstream regulated 1)
- NOP53 (NOP53 ribosome biogenesis factor)
- NOTCH2NLA (notch 2 N-terminal like A)
- NT5E (5'-nucleotidase ecto)
- OGT (O-linked N-acetylglucosamine (GlcNAc) transferase)
- PHF20 (PHD finger protein 20)
- PIK3R1 (phosphoinositide-3-kinase regulatory subunit 1)
- PNRC1 (proline rich nuclear receptor coactivator 1)
- RARRES1 (retinoic acid receptor responder 1)
- RGCC (regulator of cell cycle)
- RNASE6 (ribonuclease A family member 6)
- RPS14P3 (ribosomal protein S14 pseudogene 3)
- SAT1 (spermidine/spermine N1-acetyltransferase 1)
- SCGB1A1 (secretoglobin family 1A member 1)
- SCNN1A (sodium channel epithelial 1 subunit alpha)
- SELENOP (selenoprotein P)
- SERPINA3 (serpin family A member 3)
- SERPINE1 (serpin family E member 1)
- SH3YL1 (SH3 and SYLF domain containing 1)
- SIRT3 (sirtuin 3)
- SNCA (synuclein alpha)
- SNHG32 (small nucleolar RNA host gene 32)
- SORL1 (sortilin related receptor 1)
- SOX4 (SRY-box transcription factor 4)
- STK39 (serine/threonine kinase 39)
- SYBU (syntabulin)
- TACSTD2 (tumor associated calcium signal transducer 2)
- TFPI2 (tissue factor pathway inhibitor 2)
- TGFBR2 (transforming growth factor beta receptor 2)
- TNFRSF10B (TNF receptor superfamily member 10b)
- TNIP1 (TNFAIP3 interacting protein 1)
- TRIM22 (tripartite motif containing 22)
- TRIM29 (tripartite motif containing 29)
- TSC22D3 (TSC22 domain family member 3)
- WNK1 (WNK lysine deficient protein kinase 1)
- YPEL5 (yippee like 5)
- ZMAT3 (zinc finger matrin-type 3)
- ZNF217 (zinc finger protein 217)
- ZNF277 (zinc finger protein 277)

Down-regulated or lower (75):
- ANP32E (acidic nuclear phosphoprotein 32 family member E)
- ASF1B (anti-silencing function 1B histone chaperone)
- AURKA (aurora kinase A)
- BAG2 (BAG cochaperone 2)
- BEX1 (brain expressed X-linked 1)
- BIRC5 (baculoviral IAP repeat containing 5)
- CCDC86 (coiled-coil domain containing 86)
- CCNA2 (cyclin A2)
- CCNE2 (cyclin E2)
- CD320 (CD320 molecule)
- CDC20 (cell division cycle 20)
- CDC25A (cell division cycle 25A)
- CDC6 (cell division cycle 6)
- CDH2 (cadherin 2)
- CEP55 (centrosomal protein 55)
- CSE1L (chromosome segregation 1 like)
- DBF4 (DBF4-CDC7 kinase regulatory subunit)
- DDX39A (DExD-box helicase 39A)
- DHX29 (DExH-box helicase 29)
- DTL (denticleless E3 ubiquitin protein ligase adapter)
- DUOX2 (dual oxidase 2)
- EBP (EBP cholestenol delta-isomerase)
- EZH2 (enhancer of zeste 2 polycomb repressive complex 2 subunit)
- FABP5 (fatty acid binding protein 5)
- FEN1 (flap structure-specific endonuclease 1)
- GAL (galanin and GMAP prepropeptide)
- GBP1 (guanylate binding protein 1)
- GINS1 (GINS complex subunit 1)
- GINS2 (GINS complex subunit 2)
- GNAS (GNAS complex locus)
- HACD3 (3-hydroxyacyl-CoA dehydratase 3)
- HSPA1A (heat shock protein family A (Hsp70) member 1A)
- IFI44 (interferon induced protein 44)
- IFIT1 (interferon induced protein with tetratricopeptide repeats 1)
- KIF20A (kinesin family member 20A)
- LMO4 (LIM domain only 4)
- LTF (lactotransferrin)
- MAGEA12 (MAGE family member A12)
- MAGEA3 (MAGE family member A3)
- MELK (maternal embryonic leucine zipper kinase)
- MICB (MHC class I polypeptide-related sequence B)
- MYBL2 (MYB proto-oncogene like 2)
- NAT1 (N-acetyltransferase 1)
- NCAPG (non-SMC condensin I complex subunit G)
- NOP56 (NOP56 ribonucleoprotein)
- NUP107 (nucleoporin 107)
- NUP98 (nucleoporin 98 and 96 precursor)
- PBK (PDZ binding kinase)
- PHGDH (phosphoglycerate dehydrogenase)
- PLAC8 (placenta associated 8)
- PLOD2 (procollagen-lysine,2-oxoglutarate 5-dioxygenase 2)
- POLE2 (DNA polymerase epsilon 2, accessory subunit)
- POSTN (periostin)
- PRKAR2B (protein kinase cAMP-dependent type II regulatory subunit beta)
- PSMD1 (proteasome 26S subunit, non-ATPase 1)
- REG3A (regenerating family member 3 alpha)
- RFC3 (replication factor C subunit 3)
- RGS2 (regulator of G protein signaling 2)
- RRM2 (ribonucleotide reductase regulatory subunit M2)
- RSAD2 (radical S-adenosyl methionine domain containing 2)
- SLC16A1 (solute carrier family 16 member 1)
- SMC1A (structural maintenance of chromosomes 1A)
- SNAP25 (synaptosome associated protein 25)
- SORD (sorbitol dehydrogenase)
- SUB1 (SUB1 regulator of transcription)
- TCEAL9 (transcription elongation factor A like 9)
- TIPIN (TIMELESS interacting protein)
- TMEM38B (transmembrane protein 38B)
- TMPO (thymopoietin)
- TRIP13 (thyroid hormone receptor interactor 13)
- TUBG1 (tubulin gamma 1)
- TYMS (thymidylate synthetase)
- UAP1 (UDP-N-acetylglucosamine pyrophosphorylase 1)
- USP14 (ubiquitin specific peptidase 14)
- ZWINT (ZW10 interacting kinetochore protein)
